Silenced gene: SLC25A34
Species: Homo sapiens
Database: CM4AI KOLF21J CRISPRi Gene Perturbation Atlas, Harmonizome

Up-regulated genes (259):
CMPK2, ATP4B, RIPOR1, SUFU, IFIT2, TRIM55, SLC2A2, MEIS2, H4C2, PCDHA2, IZUMO3, SMG7, ECM1, GPR31, IL16, RNASE9, RTCB, FAT2, CIDEA, CCDC78, GPR20, PPIC, AAMP, PCDHB4, SYNGR1,
C20orf96, BTNL2, SIGLECL1, ACAP1, CCDC185, FBXO5, RDH10, SLAMF6, ARHGEF12, CORO7, PLGLB1, ZSWIM2, SPMIP8, JMJD6, CALCA, KLHL20, REP15, FRG2C, ZNF99, IFT46, DBH, VPS13C, RYR3, ADRB2, CDKL4,
FBLN7, MYPN, CMTM5, FGF9, EGFL8, AQP1, PPP1R27, TAS2R3, PSMA8, CDIP1, SDS, SLC25A34, P2RX5, LRRC52, RSPH6A, LGALS4, PPM1L, GLIPR1L2, XPO4, AOC3, SLC22A25, SLC37A2, EPPIN, SPCS1, CLCF1,
NPIPB5, PDZRN4, OSR2, IRF2, SMCO1, AMDHD1, KDELR1, RPL4, ACTL6B, PGM3, RNF183, TMPRSS11E, KCNH3, CLEC7A, R3HDM4, RALBP1, KRT72, GPR6, SNAP25, RHCG, NLRC3, NOX3, GIPC2, FAM153A, MMP3,
ITIH2, ZCCHC12, SERTM2, GPR78, SLC22A8, PROX2, PPEF2, RAD21L1, ACER1, UBA7, TNPO3, ALDOB, ATP2B3, MISP3, C20orf204, NDUFS1, TMEM86B, HTR4, TMIGD3, SRPX2, CFAP74, GTF2A1, ODAD1, ANGPTL6, GGT6,
MARCOL, TTLL9, IQCN, CCDC188, ENDOD1, CSF1R, ARSI, VTN, ARPC5L, KCND3, TPSD1, HAS2, PLA2G5, BBS5, SIX3, TICAM1, HYPK, TOMM40L, GATA3, LRTM2, PTGER4, ISLR2, RAD51AP2, GOLGA6A, ALOX15,
ERAS, FAM229A, GOLGA8Q, NTRK1, ACOX2, PSMB10, APOBEC3H, MS4A4E, CCDC170, TUFM, SAG, CSN1S1, GUCY2F, SPATA22, RASGEF1C, MADCAM1, LRRN4, CLCNKA, STRADB, CCL27, AQP8, MTTP, MYL3, AJM1, OAZ3,
NELL1, HCN2, TCF24, UFC1, IL12RB1, SMIM45, SLC51B, DCAF12L2, CYP3A4, VSIG8, SEMA6A, GCNT2, KLF4, MUC20, LPCAT4, USP16, YIF1A, ZNF83, HEMGN, CAPS, SLC7A9, OR2B11, CYP2F1, PHOSPHO1, NUP107,
F2, DLK2, STRC, MYOM2, CCK, COL15A1, FYB2, OR6B1, DUSP9, MEI1, KCTD3, EXOC3L1, SHOX, PRR22, MS4A13, C1orf162, ADGRD1, CCN5, C2orf78, AGK, ALDH3A1, MT1M, MOGAT3, DNAH8, ORM2,
PTPRC, TSPYL5, HAVCR1, SEC63, CPLANE2, NPIPB9, MAB21L1, STAU1, TNFSF13B, STX7, PRSS53, TOMM34, GPRC5A, GLUD2, VMO1, DRAM2, DNLZ, ZNF835, ARSH, NEUROG1, GH2, KANK1, RUNDC3B, TAS2R46, PLEK2,
HTR1E, PSMC6, MOBP, CAV3, ROPN1L, MRC1, DRC5, GRHL1, TXNDC8
